Gene list: LJP006 MCF7 24H-QL-XII-47-0.37
Species: Homo sapiens
Database: Enrichr library LINCS L1000 Chem Pert
Set type: genes differentially expressed after treatment with a drug or compound
Resource: https://clue.io/

Up-regulated or higher (103):
TIPARP, NRCAM, EPS8, DRAM1, CX3CR1, SESN1, ABHD4, SCNN1A, MMP7, FXYD2, RND3, KLF4, RARRES1, BTG1, H1-2, CSGALNACT1, INPP4B, GADD45B, FCGR1BP, SAP18, HMOX1, KDM3A, TNFRSF12A, REEP1, SAT1,
CDH3, IER5, RPS27L, ABLIM1, TBX3, HSPA6, AIF1, TRIM16, DDB2, MYO6, RIOK3, NDRG1, TXNRD1, LXN, ALDH1A1, CYP1A1, BMP7, RNF6, LST1, AKR1C1, PAN2, AMOTL2, TNFAIP2, CAB39, ELF3,
IFRD1, ASCC3, GDF15, SELENOP, FOXO4, ZMAT3, ANXA3, KYNU, MAFB, DUSP4, ZBTB20, RAP1GAP, NCK1, IFNGR1, KRT7, KLF10, AKR1C3, PDZK1IP1, ARHGEF3, NR3C1, GLRX, ATF3, NEBL, EFNA1, H2AC6,
S100A8, GBP1, EGFR, ALDH3A1, GADD45A, AHNAK, PSPC1, PROM1, H2BC5, ABCC3, YPEL5, CRIP1, PALLD, CDKN1A, RPS4Y1, RBKS, LY96, STK38L, RAB9A, PLK2, MSLN, NEDD9, LGALS3, ALDH3B1, SAMD4A,
WASHC4, TNFRSF10B, SQSTM1

Down-regulated or lower (58):
- ANP32E (acidic nuclear phosphoprotein 32 family member E)
- ARG2 (arginase 2)
- ATP1B3 (ATPase Na+/K+ transporting subunit beta 3)
- BDH1 (3-hydroxybutyrate dehydrogenase 1)
- BRCA1 (BRCA1 DNA repair associated)
- C14orf132 (chromosome 14 open reading frame 132)
- CALR (calreticulin)
- CCNA2 (cyclin A2)
- CDC6 (cell division cycle 6)
- CPM (carboxypeptidase M)
- DCTPP1 (dCTP pyrophosphatase 1)
- DHCR7 (7-dehydrocholesterol reductase)
- DSCC1 (DNA replication and sister chromatid cohesion 1)
- DTL (denticleless E3 ubiquitin protein ligase adapter)
- EBP (EBP cholestenol delta-isomerase)
- EMP2 (epithelial membrane protein 2)
- ENPP2 (ectonucleotide pyrophosphatase/phosphodiesterase 2)
- EVL (Enah/Vasp-like)
- FABP5 (fatty acid binding protein 5)
- FASN (fatty acid synthase)
- FKBP14 (FKBP prolyl isomerase 14)
- GINS1 (GINS complex subunit 1)
- GINS2 (GINS complex subunit 2)
- HSPA8 (heat shock protein family A (Hsp70) member 8)
- IL17RB (interleukin 17 receptor B)
- IMPA2 (inositol monophosphatase 2)
- LAPTM4B (lysosomal protein transmembrane 4 beta)
- MAD2L1 (mitotic arrest deficient 2 like 1)
- MCAM (melanoma cell adhesion molecule)
- MCM10 (minichromosome maintenance 10 replication initiation factor)
- MCM2 (minichromosome maintenance complex component 2)
- MELK (maternal embryonic leucine zipper kinase)
- MMP9 (matrix metallopeptidase 9)
- MYBL2 (MYB proto-oncogene like 2)
- NAV3 (neuron navigator 3)
- NPR3 (natriuretic peptide receptor 3)
- ODC1 (ornithine decarboxylase 1)
- PAICS (phosphoribosylaminoimidazole carboxylase and phosphoribosylaminoimidazolesuccinocarboxamide synthase)
- PFN2 (profilin 2)
- POLE2 (DNA polymerase epsilon 2, accessory subunit)
- POLG2 (DNA polymerase gamma 2, accessory subunit)
- PRSS23 (serine protease 23)
- PTGIS (prostaglandin I2 synthase)
- RPN2 (ribophorin II)
- SCD (stearoyl-CoA desaturase)
- SKP2 (S-phase kinase associated protein 2)
- SLC26A2 (solute carrier family 26 member 2)
- SQLE (squalene epoxidase)
- STMN1 (stathmin 1)
- TFRC (transferrin receptor)
- THBS1 (thrombospondin 1)
- THBS2 (thrombospondin 2)
- TIMELESS (timeless circadian regulator)
- TMEM14A (transmembrane protein 14A)
- TMEM97 (transmembrane protein 97)
- TUBB (tubulin beta class I)
- TUBG1 (tubulin gamma 1)
- UGT2B17 (UDP glucuronosyltransferase family 2 member B17)
